Organism: Homo sapiens
Source: Enrichr library LINCS L1000 Chem Pert
Set type: genes differentially expressed after treatment with a drug or compound
Resource: https://clue.io/

Up-regulated or higher (28):
APOE CA12 CHMP6 CLU COL18A1 COL9A3 CXCL5 EPS8 FOSB GDF15 GPX1 HSD11B1 IL1B KLF4 MT1F PHLDA2 PIK3C2B POLG2 PRDX2 S100A2 SCNN1A SOD2 TFF1 TFF3 TFPI
TMEM45A TMSB15A TXN

Down-regulated or lower (27):
- S100P (S100 calcium binding protein P)
- CAV1 (caveolin 1)
- TFAP2B (transcription factor AP-2 beta)
- ALOX5 (arachidonate 5-lipoxygenase)
- S100A8 (S100 calcium binding protein A8)
- H2AZ2 (H2A.Z variant histone 2)
- HSP90AB1 (heat shock protein 90 alpha family class B member 1)
- NPIPB3 (nuclear pore complex interacting protein family member B3)
- CLC (Charcot-Leyden crystal galectin)
- VDAC1 (voltage dependent anion channel 1)
- SLC29A1 (solute carrier family 29 member 1 (Augustine blood group))
- SYNM (synemin)
- CLIC5 (CLIC family member 5)
- HES1 (hes family bHLH transcription factor 1)
- THBS1 (thrombospondin 1)
- COL3A1 (collagen type III alpha 1 chain)
- CD36 (CD36 molecule (CD36 blood group))
- EPAS1 (endothelial PAS domain protein 1)
- HBB (hemoglobin subunit beta)
- CXCL14 (C-X-C motif chemokine ligand 14)
- CASP10 (caspase 10)
- BACE2 (beta-secretase 2)
- POLR1C (RNA polymerase I and III subunit C)
- GALNT3 (polypeptide N-acetylgalactosaminyltransferase 3)
- FABP4 (fatty acid binding protein 4)
- ACTA2 (actin alpha 2, smooth muscle)
- ZNF395 (zinc finger protein 395)

Set: LJP007 PC3 24H-ALW-II-49-7-10
